Organism: Homo sapiens
Source: Enrichr library LINCS L1000 Chem Pert
Set type: genes differentially expressed after treatment with a drug or compound
Resource: https://clue.io/

Up-regulated or higher (63):
AAK1, ADH5, ALDH3A1, AMPD2, ANO10, ASAP2, ASRGL1, ATP6V0E1, BAG3, CA3, CBLL1, CD40, CDK19, CLIP1, COLQ, CTBP2, CTF1, CYP2A7P1, CYP2W1, DNTTIP2, DPF2, EIF4B, ENTREP3, EPS15, GFUS,
GRID2, GYS1, HINT1, HSD17B11, HYOU1, ICAM2, IL16, IQGAP1, ITGBL1, JUN, KAT7, KCNQ1, KHDRBS3, LAMB4, MNAT1, MSX1, MVB12B, NCR1, NFKBIE, OPRM1, PLPBP, PPM1H, PPP1CC, PTK2B, RBM15B,
RREB1, SLC26A1, SNCA, TM4SF1, TMT1A, UBQLN2, VIPAS39, XK, ZNF33B, ZNF839, ZNF93, ZNRF4, ZRSR2

Down-regulated or lower (19):
FAM20B CEP135 DNAJC9 CIB2 STAT5B USP14 CCHCR1 GJA4 GAR1 ADAM28 CASP3 NALF2 UBE3C BTF3 ESRRA FZD7 PGRMC1 PHGDH RABEPK

Set: CPC013 HA1E 6H-BRD-K74133369-10.0
